Gene list: LJP005 PC3 24H-WH-4-025-0.37
Species: Homo sapiens
Database: Enrichr library LINCS L1000 Chem Pert
Set type: genes differentially expressed after treatment with a drug or compound
Resource: https://clue.io/

Up-regulated or higher (27):
- EPHX1 (epoxide hydrolase 1)
- VSNL1 (visinin like 1)
- CTSK (cathepsin K)
- MTUS1 (microtubule associated scaffold protein 1)
- IFITM1 (interferon induced transmembrane protein 1)
- ALOX15B (arachidonate 15-lipoxygenase type B)
- SELENOP (selenoprotein P)
- TXNIP (thioredoxin interacting protein)
- IFI27 (interferon alpha inducible protein 27)
- NR1H2 (nuclear receptor subfamily 1 group H member 2)
- LPAR1 (lysophosphatidic acid receptor 1)
- TIMP3 (TIMP metallopeptidase inhibitor 3)
- JAG1 (jagged canonical Notch ligand 1)
- CHN2 (chimerin 2)
- PDLIM4 (PDZ and LIM domain 4)
- ST3GAL5 (ST3 beta-galactoside alpha-2,3-sialyltransferase 5)
- TNFRSF21 (TNF receptor superfamily member 21)
- FEZ2 (fasciculation and elongation protein zeta 2)
- TFAP2B (transcription factor AP-2 beta)
- PTPRO (protein tyrosine phosphatase receptor type O)
- AGR2 (anterior gradient 2, protein disulphide isomerase family member)
- CPB1 (carboxypeptidase B1)
- C5 (complement C5)
- AQP1 (aquaporin 1 (Colton blood group))
- DYNLT3 (dynein light chain Tctex-type 3)
- LGALS3BP (galectin 3 binding protein)
- GALNT7 (polypeptide N-acetylgalactosaminyltransferase 7)

Down-regulated or lower (24):
- ETS1 (ETS proto-oncogene 1, transcription factor)
- IGFBP3 (insulin like growth factor binding protein 3)
- CXCL8 (C-X-C motif chemokine ligand 8)
- FAS (Fas cell surface death receptor)
- C7 (complement C7)
- LPL (lipoprotein lipase)
- CXCR4 (C-X-C motif chemokine receptor 4)
- CDH2 (cadherin 2)
- SFN (stratifin)
- CHST15 (carbohydrate sulfotransferase 15)
- L1CAM (L1 cell adhesion molecule)
- MAFB (MAF bZIP transcription factor B)
- S100A9 (S100 calcium binding protein A9)
- CAST (calpastatin)
- MAPKAPK3 (MAPK activated protein kinase 3)
- VCAN (versican)
- TP53I3 (tumor protein p53 inducible protein 3)
- FOLR1 (folate receptor alpha)
- SSBP2 (single stranded DNA binding protein 2)
- CD36 (CD36 molecule (CD36 blood group))
- KIF14 (kinesin family member 14)
- TBX2 (T-box transcription factor 2)
- EIF5 (eukaryotic translation initiation factor 5)
- FHL1 (four and a half LIM domains 1)
